Amitraz-75 mg/kg in CMC-Rat-Heart-1d
Rattus norvegicus, Enrichr library DrugMatrix

Set type: genes differentially expressed in rat or human cells and tissues after a compound
Resource: https://ntp.niehs.nih.gov/drugmatrix/

Up-regulated or higher (281):
Xirp1 Banf1 Fundc1 Spop Mfn2 Glod5 Ptgds Jup Nisch Pola2 Acaa2 Plec Htra3 Atf3 Pnpla2 Bpnt1 Adamts9 Ypel3 Pld2 Pcca Ppfibp1 Nop53 Hspb7 Depp1 Dusp2
Slco2b1 Dot1l Top1 Rbm10 Fam111a Fkbp5 Tmem65 Chkb Tcf4 Capn15 Cox8b Atp5mc1 Zfp36l1 Katnbl1 Poglut3 Hadh Mmrn2 Lamp1 Eif4ebp1 Lamb2 Ndufb11 Wnk1 Sorbs2 Bag3 Mtus1
Timp4 Ndrg4 Nlgn2 Ccng1 Brd2 Acadm Ipo13 Ldb3 Srsf5 Crat Sptbn1 Wbp2 Ube2b Per1 Tcp11l2 Usp14 Vegfb Cpd Pdlim3 Shank3 Chst10 Psmd11 Abcf1 Usp18 Prodh1
Ramp2 Bsg Clic5 Atp1b1 Faap24 Obscn Myh9 Myo9b Plat Slc16a1 Slc38a2 Pcmtd2 Hspb6 Phlda1 Nt5e Cox7b Slc4a1ap Usp2 Tsc22d1 Sars1 Tnfrsf12a Fcgrt Nnt Fth1 Me1
Adamts1 Coa5 Nexn Ttn Ubr4 Tnfsf12 Use1 Slc25a3 Ccdc47 Btg2 LOC120101643 Tln1 Lmcd1 Sparcl1 Glul Rab11a Serf2 Ciapin1 Oas1k Srsf11 LOC100125365 Pecr Ppm1b Tspan12 Kcna2
Alas1 Penk Pabir1 Tsc22d3 Lmod2 Gsta2 Pgm2 Pdk4 Cd36 Ccdc141 Atp5f1a Acadl Dusp8 Rab29 Actn2 Mylk3 Rapgef5 Irf9 Cpeb4 Acat1 Txnip Cyp4b1 Efr3a Agrn Slc4a3
Hrc Ndufa5 Ccl5 Psmd2 Brox Vegfa Ubqln4 Ppp1r9b Notch1 Adprhl1 Ptp4a3 Pdk2 Vps51 Irf2bpl Slc12a7 Map1a Folr1 Pde4dip Dab2ip Trim72 Arhgap21 Clpx Kmt2b Smad5 Tle5
Psme4 Gstp1 Enc1 Abra Klf9 Ivns1abp Phldb1 Ccn2 Scn4a Sult1a1 Ehd2 Apoo Acox1 Pmpca Rrp7a Golga4 Fabp4 Stradb Hadhb Hipk2 Hip1 Psmc2 Tnrc6a Hspa8 Hrg
Prdx2 Col6a3 Dapk1 Mmp2 Psmd12 Tpd52l1 Slc35f5 Cox6a2 Cs Gadd45a Anpep Mlycd Tcea3 Nptxr Kat2b Nfe2l1 Pkp2 Helz2 Plcg1 Ywhag Mllt6 Ephx2 Zfp36l2 Ddc Adora3
Marchf6 Hmga2 Suclg1 Klc1 Herpud1 Dhrs7c Nploc4 Mfn1 Luc7l2 Hspb8 Canx Dlat Dock9 Gpihbp1 Resf1 Pyroxd2 Mybpc3 Sorbs1 Pecam1 Jam2 Alpk3 Clic2 Furin Rnf10 Acads
Nipsnap1 Nedd4 Wdr45 Cyp2e1 Sec31a Inhbe Clk4 Dram2 Pklr Ifngr1 Acadvl Cpt1b Gfpt2 Mypn Prph Adra1b Sertad1 Dsp Cryab Slain2 Mrfap1 Tns1 Sdcbp Zeb1 Mrps9
Csrp3 Ldhb Slc25a4 Ppp1cb Ap2m1 Stk10

Down-regulated or lower (319):
Abhd8 Abi1 Acot13 Acta1 Acta2 Actr10 Ahdc1 Ak3 Akr1a1 Akt2 Alkbh3 Amfr Anxa1 Apln Apoe Arf4 Arl2bp Asic3 Atp5f1c Atp5f1d Atp5mc2 Atp5mc3 Atp5mf Atp5pb Atp5po
Bckdhb Bmal1 Bola3 Bpgm Bri3 Btbd1 Btf3 Bzw2 C1qa Calm2 Calm3 Camk1 Casq2 Cav1 Cav3 Cavin1 Cavin3 Ccn3 Ccni Cd48 Cd74 Cdc42 Cdc50a Cfap20 Cfl1
Chpt1 Churc1 Cidea Cisd1 Ckm Clu Cmc1 Cnn1 Cog2 Col4a1 Copb2 Cope Cops9 Coq10a Cox5a Cox7a2l Csrp1 Cstb Cxxc5 Cycs Dcn Ddi2 Ddx27 Dhrs11 Dkk3
Dlc1 Dnpep Doc2g Dstn Dyrk2 Echs1 Eef1b2 Eef1g Eef2 Egln1 Ehd4 Eif4a1 Eln Esd Fblim1 Fbln5 Fem1b Fgl2 Fhl2 Fitm1 Flna Fstl1 G0s2 Gabarap Gadd45gip1
Gask1b Gbe1 Gja1 Gpc1 Gtf2h5 Guk1 Gypc Hacd1 Hacd2 Hbs1l Hikeshi Hnrnpk Hopx Hsbp1 Hspa5 Hspe1 Igfbp5 Ikzf5 Immt Inha Inpp5a Irx4 Itgb1bp2 Itm2c Kcnj8
Kdelr2 Kgd4 Pnp Lage3 Laptm4b Ldha Ldhal1 Lgals1 LOC690109 Loxl1 Lsm5 Ltap1 Ltbp4 Lum Mcrip2 Mef2a Mfap5 Mgp Miga2 Mlip Morc3 Mpc1 Mrpl11 Mrpl16 Mrpl17
Mrpl18 Mrpl27 Mrpl41 Mrpl45 Mrps12 Mrps16 Mrps18b Mrps24 Mrps30 Mrps7 Msrb1 Myh11 Myl3 Nap1l4 Napa Ndufa3 Ndufaf8 Ndufb10 Ndufb5 Ndufb7 Ndufb8 Ndufs6 Ndufs7 Ndufv2 Ngdn
Niban2 Nme1 Npc2 Nptn Nrep Nudt4 P4hb Pacc1 Pcolce Pcsk6 Pdcd6ip Pdlim1 Pfdn5 Pgam1 Pgap6 Pgk1 Phb2 Pitpnb Pla2g5 Pln Plpp3 Pmp22 Pnrc2 Pole4 Popdc1
Popdc2 Postn Ppa1 Ppm1a Ppp1r14c Ppp2ca Prdx1 Prkar2a Psma6 Psme1 Psme2 Ptgis Qki Rab3a Rab5if Rack1 Ran Rarres2 Rbbp7 Rbis Retsat RGD1561181 RGD1565157 Rnase4 Rpl10
Rpl10a Rpl12 Rpl23 Rpl29 Rpl32 Rpl39 Rpl6 Rps10 Rps11 Rps15 Rps17 Rps19 Rps20 Rps3a Rps8 Rpsa RT1-Da Rtl8a S100a16 S100a4 Sccpdh Sdhb Sdhd Sec11a Selenof
Sert1 Sh3bgr Shmt2 Sirt5 Sln Smpd1 Snrpb Snw1 Snx3 Sparc Spink8 Ssr2 St3gal5 Stard7 Stau1 Stn1 Sub1 Sulf2 Sumo3 Tagln Tagln2 Taldo1 Tceal8 Tfrc Tigar
Timm10 Timm13 Timm17a Timm21 Timp2 Tln2 Tmcc2 Tmed7 Tmed9 Tmem11 Tmem126a Tmem14c Tmem256 Tmem38a Tmem50b Tmem82 Tomm22 Tpm1 Tpm2 Tpm4 Tppp3 Trappc5 Tsc22d4 Tsen34 Tspan3
Tuba1b Tubb4b Tubb5 Txn1 Ucp2 Ugp2 Uqcrc2 Uqcrh Usp47 Vdac3 Vim Vps29 Wdr1 Wdr83os Wls Wsb2 Ybx3 Ywhah Zfand6
